CPC006 VCAP 6H-manumycin a-10.0
Homo sapiens, Enrichr library LINCS L1000 Chem Pert

Set type: genes differentially expressed after treatment with a drug or compound
Resource: https://clue.io/

Up-regulated or higher (185):
SMC1A, SRPK3, SLC3A2, HSPH1, SLC22A1, RNF34, NREP, CDHR1, ALDH3A2, PHGDH, MAIP1, C5, CCHCR1, ANK1, BCR, PRX, RREB1, CEP76, PRY, EML3, SPINK2, ANKRA2, KAT7, NPEPL1, TMEM258,
PPP1R14B, TJAP1, PODXL, CNGB3, ABCA1, IL17RC, ANXA2P1, RHOV, RPA1, BTN3A3, SLC25A13, IGHM, SOD2, CENPC, RGS9, LYRM1, CEP97, SQLE, H2AC11, ST3GAL6, TADA3, PMPCA, CNMD, LOXL1, XK,
RGS5, ARHGAP12, AMZ2, ITGB3, HDC, COQ8A, DDX60, SYNGR3, ATXN10, C2CD5, C11ORF48, RFX1, LAP3, IMPG1, SIKE1, ERLIN1, RARB, PKP3, RRP1B, ADSS2, ADCY2, DDX56, RPAP1, NR2F6, ANKRD12,
FNBP1, DDX18, C12orf43, MBNL2, ZNF586, INVS, BSPRY, RITA1, SOX11, CBX6, CYLD, PTK2B, SLC38A7, CACNA1I, CEP68, SPACA9, SPPL2B, CFH, DCUN1D4, DVL1, ESR1, WSB2, PODNL1, DDX28, CCR3,
CALM3, WNT7A, MYLK, CDK10, CAPRIN1, MELK, SERPINB13, ENSA, CCL25, CASKIN2, HCG4B, MACROH2A1, ERG, EP300, RFPL2, SSTR3, HADHA, CANT1, CCDC25, CLN3, SRC, CHRM5, CDH15, TMEM97, CEP170,
REEP4, MPC2, TBC1D9B, HSP90B1, PKLR, CTF1, HLTF, BNC2, TEX41, ITGB4, ECEL1, AKAP9, HFE, STK25, RNMT, STX1A, SLC30A10, ERGIC3, C6orf62, CLEC16A, KHDRBS3, AMT, CLEC4M, MAGEB2, CNTN1,
AASS, CLU, MCOLN1, ASRGL1, MIA2, ALDH18A1, AKAP8L, EPOR, UBE3B, ITGA8, KLHL21, DICER1, CD81, ITGA2, ACTL7A, RPL18, EDA, ATP5MJ, NR0B2, PNLIPRP2, HLF, PLXNA1, NR0B1, POLD4, DERA,
APOE, STIMATE, GAPDH, DCLK1, DTL, CLDN7, RIMS2, ABAT, ALDOB, OGFOD2

Down-regulated or lower (80):
ETHE1, CCNC, DSN1, KPNB1, ARL6IP4, DOCK9, ADM, ALG8, P2RY2, LINC01565, CDC14B, CALU, ACOX1, CLEC1B, CDC42BPA, ENC1, ARL4A, NUP133, CDS2, ALDOA, CTNNA1, ADAMTS7, ZNF451, CLSPN, BRD4,
KLK13, PROS1, MTERF3, GABBR2, STXBP1, EPAS1, TMEM230, COLEC12, EED, CPNE3, ALG12, ELAVL2, IRF5, GOLGA1, CASP10, TRAPPC6A, COPB2, CMPK1, GAPDH, GPR161, APMAP, BAIAP2, MAPKAPK2, GABBR1, ITGA7,
DKC1, ALDH9A1, BHLHE40, PLCB3, CENPS, CLINT1, PPP1R17, BAHCC1, CYP39A1, DPT, CA4, ARPP19, SPAG7, COLQ, EFCAB11, BHMT2, ARHGEF7, GLB1L, PREPL, G6PC2, DPY19L4, VAT1, EYA2, YRDC, KEAP1,
CCDC33, CCDC40, GFPT1, ACSBG1, FBXO11
